Organism: Homo sapiens
Source: Enrichr library LINCS L1000 Chem Pert
Set type: genes differentially expressed after treatment with a drug or compound
Resource: https://clue.io/

Up-regulated or higher (49):
- ABCC3 (ATP binding cassette subfamily C member 3)
- ADA (adenosine deaminase)
- AK4 (adenylate kinase 4)
- AKR1B10 (aldo-keto reductase family 1 member B10)
- ALDH1A2 (aldehyde dehydrogenase 1 family member A2)
- ANXA3 (annexin A3)
- AREG (amphiregulin)
- ASNS (asparagine synthetase (glutamine-hydrolyzing))
- ASPH (aspartate beta-hydroxylase)
- BHLHE40 (basic helix-loop-helix family member e40)
- BID (BH3 interacting domain death agonist)
- CASP10 (caspase 10)
- CBS (cystathionine beta-synthase)
- CCNB1IP1 (cyclin B1 interacting protein 1)
- CSRP2 (cysteine and glycine rich protein 2)
- DDIT4 (DNA damage inducible transcript 4)
- DPT (dermatopontin)
- EGR2 (early growth response 2)
- EPCAM (epithelial cell adhesion molecule)
- G6PD (glucose-6-phosphate dehydrogenase)
- GABRP (gamma-aminobutyric acid type A receptor subunit pi)
- GAL (galanin and GMAP prepropeptide)
- GPRC5B (G protein-coupled receptor class C group 5 member B)
- HMOX1 (heme oxygenase 1)
- HOMER1 (homer scaffold protein 1)
- LAMA3 (laminin subunit alpha 3)
- LAMB3 (laminin subunit beta 3)
- LEF1 (lymphoid enhancer binding factor 1)
- LTF (lactotransferrin)
- MAP1B (microtubule associated protein 1B)
- MMP7 (matrix metallopeptidase 7)
- MSX1 (msh homeobox 1)
- NAMPT (nicotinamide phosphoribosyltransferase)
- P2RX5 (purinergic receptor P2X 5)
- PHGDH (phosphoglycerate dehydrogenase)
- PPP1CB (protein phosphatase 1 catalytic subunit beta)
- PSAT1 (phosphoserine aminotransferase 1)
- PYGL (glycogen phosphorylase L)
- RBM6 (RNA binding motif protein 6)
- RRAGD (Ras related GTP binding D)
- SFRP1 (secreted frizzled related protein 1)
- SHMT2 (serine hydroxymethyltransferase 2)
- SPON2 (spondin 2)
- TBC1D9B (TBC1 domain family member 9B)
- TIPARP (TCDD inducible poly(ADP-ribose) polymerase)
- TKT (transketolase)
- TSKU (tsukushi, small leucine rich proteoglycan)
- TSPAN7 (tetraspanin 7)
- TUBB2B (tubulin beta 2B class IIb)

Down-regulated or lower (43):
CRYM, ESR1, ADIRF, SFN, ENPP2, ISG15, ADAMDEC1, C6orf62, SULF1, ALDOC, BAG3, CYP4B1, CAPN1, CLCA1, THAP11, UGT2B17, MAGEA4, NEFH, ZBTB38, CITED2, FXYD3, GHR, CA12, BNIP3L, STMN1,
DHCR24, AQP3, TSC22D3, HOXC6, AHNAK, RAB31, NRIP1, BAMBI, EMP2, BASP1, ATF5, TSPYL5, DCN, TFF3, RHOV, AGR2, PAPSS2, IFITM3

Set: LJP006 MCF7 24H-THZ-2-98-01-10
